PFKFB4
Homo sapiens, Harmonizome dataset LINCS L1000 CMAP CRISPR Knockout Consensus Signatures

6-phosphofructo-2-kinase/fructose-2,6-biphosphatase 4.  (NCBI Entrez Gene Database, 5210)

Link: https://ncbi.nlm.nih.gov/gene/5210
Set type: gene perturbation
Association: gene-gene associations by differential expression of gene A following perturbation of gene B
Measurement: gene expression by L1000 assay

Increased expression (250):
RPS4Y1, KRT19, ACTA2, PROM1, RAB25, CLU, E2F2, CRIP1, TACSTD2, KRT5, IGFBP2, MGP, SNAP25, TM4SF1, CXADR, RCAN1, FHL1, CETN2, EPCAM, ADD3, VTCN1, GABRP, DKK1, EIF1AY, ID3,
RARRES1, LGALS3, SFRP1, IGLL1, KYNU, OAT, NEBL, SERPINB2, VSNL1, TSPAN13, CCN2, ARID4A, TUBA1A, NUSAP1, TPM2, WIPI1, RAB11FIP1, DDAH2, BBOX1, COG7, HLA-B, SPRED2, MEIS1, ZNF185, DNTT,
NQO1, CAMK2N1, MAGED2, SIRT3, MEF2C, KDM5D, CLDN7, S100A14, NTRK2, AKR1C2, PAPSS2, SPARC, SCGB2A1, TMEM230, YWHAZ, DDIT4, VPREB1, SKIC8, ACD, NREP, F2R, SH3YL1, IL10RB, AZIN1, FABP4,
SYT1, AKR1C3, CHEK1, MT1HL1, SLC2A10, H1-10, HMGN1, CYP1A1, SLC16A6, MDK, TNFSF10, PSMB8, EDN1, ADA, TADA2A, CRYAB, NRN1, NPTXR, MYL6B, RPS6KA1, TRIOBP, KLF6, RGCC, NCBP2, ALDH5A1,
RANBP9, PGD, PERP, CFAP298, PALMD, BLNK, LY75, NPR3, CHMP1B, CRABP2, MX1, AUTS2, ELF3, FABP7, ARL3, PHLDA1, EMX2, KLK5, GPX3, RMND1, KCNJ16, EYA2, RBBP4, CLDN8, CDH1,
EMP1, MARCKSL1, SLC6A14, CDKN1A, CSRP2, PUF60, IVNS1ABP, CX3CL1, SLC39A4, MAB21L2, NEDD9, IRF7, DERA, PDZK1, CES1, IL2RG, KRT15, ADAMTS1, ACTG2, TARBP1, SLC1A1, VNN1, ANXA6, CD9, CRYBG1,
GMDS, BAMBI, SLC47A1, TMSB15A, MYOF, SRPX, WEE1, FCGBP, CDK9, ANXA3, KRT13, ATP9A, DLK1, IMPA2, COL1A2, HMGB2, MNAT1, ZYX, DVL3, MT1H, PDE4B, RASSF2, CSTA, AFP, LILRA4,
RCN2, MSRB2, HLA-F, P2RX4, RHOC, SPARCL1, DAZAP2, HIP1, ANXA2P2, SLC2A3, PFKL, NES, BEX1, RUBCNL, IFT57, PIP5K1B, DMD, FLRT3, CLDN4, TSPAN6, MUC16, PCGF2, RBBP8, PSMB9, FZD1,
LRP2, SERPINA5, ARMCX6, CLCA4, MAB21L1, HOXA1, DCPS, SLC25A6, OGA, GATD3, FOLR1, PTPRK, U2AF1, BSPRY, THYN1, IGSF3, GATA3, CHRDL1, SNHG14, CPNE1, TALDO1, MLF1, PCSK1N, PHYH, WWTR1,
NOL3, TMEM50B, PAMR1, SOSTDC1, SLC67A1, CTSB, NDN, CEL, ARPC1A, AKIRIN1, RAB40B, GLTP, RNF141, IFI44L, MSX1, CRISP3, TCEAL1, NRCAM, ID4, RIPK4, KLF4, ABHD11, F2RL1, ID1, SMARCD2

Decreased expression (248):
TXNDC9 XIC TIMM9 TGM2 TPSAB1 CCL4 SLC38A1 GNA11 DHCR24 GOLM1 SLC30A1 CD320 TCN1 SLC39A8 SLC16A1 MBOAT7 TMED5 SAMSN1 SUPV3L1 TGFBI PDE4A ANKRD28 EVI2A RNASE1 GNG11
FIS1 CPA3 COMP EIF5B TMEM45A MBNL2 PLOD2 NNMT CLEC2B NIBAN1 ZNF395 MICAL2 MPPED2 SNAI2 CYP1B1 SLC7A8 RUNX3 SPR FUT8 PRKACB QSOX1 SULT1C2 DSE ELOVL5 TBC1D31
GZMA BRD4 SNX7 MARCHF3 SLC20A1 MGAT2 LSM5 PGAM1 CXCL13 TMEM176B HMGCS1 MAF CLGN STEAP3 ZNF532 PCDH17 NEFH IRS2 HSPA2 AP5M1 FCGR2B ITGAM NR3C1 ALOX5 PPP1R3C
EMP3 CFB TOGARAM1 FCGR3B PLA1A TMEM158 CD69 MFHAS1 KHSRP TARP RNF111 SF3A2 HSPA8 RARRES2 IFRD2 EGR3 ZMPSTE24 HYOU1 USP48 YTHDF1 PDIA4 FBLN1 DEPTOR HEATR1 CSTF2T
RAB13 UBR4 GAREM1 SEMA4C RLIG1 MMP9 NDNF COL11A1 RRP15 F13A1 C1QB RBM15 ARG2 CRISPLD2 HOXD1 GLS VGLL4 MOCOS CD209 ISCA1 SMG8 SLC46A3 TRAPPC3 IGHMBP2 RAPSN
NUAK1 HEXIM1 FKBP11 SFRP4 ANKRD11 CD163 GOLIM4 DUSP7 ACSM3 STARD7 UNC50 HMGCS2 UPP1 SAFB2 SRGN C1D SUV39H1 IL32 GADD45B PFDN4 PDE10A ROBO1 BANP FOXO1 TGOLN2
PTPN4 FADS1 VCAM1 MBL2 PTP4A2 CDCP1 DAPK1 GATA2 B4GALT3 TENT4A MMP14 NIT1 GPR88 NCSTN DNAJC11 SLC39A14 ITGAV TPD52 ABCC10 NDUFAF4 H2BC12 PPIF LIMCH1 GBP2 UQCR11
MINPP1 MORC2 TDO2 TARS1 SPEN DDIT3 MCOLN1 XPO6 RNF144A MNDA GTF3C1 GAL DHRS2 SLC29A1 DEGS1 MT1M GZMK TSPYL5 SLC7A5 MMP13 SLCO1B3 CYTIP DEXI IGF1 HP
C4BPA HSPA4L SPON2 SEPTIN8 SPINK1 SLIT2 SMG7 ZNF281 MTHFD1 GMPR FAM117A TACC3 BAG2 CHN1 CEP170 TASOR2 PLN BEX3 CALR SNRNP70 LRRC15 CELF2 SCD LONP1 SLC19A2
DENND1B ABCB4 TPST2 ABCC4 TIMM17A DNAJA3 MAPK8IP3 ATP2C1 TMX1 ERBIN HSD17B6 KRR1 HAUS3 HSPA6 UTP20 CCP110 UBE2E3 STAM MTF2 CXCL8 CCL13 NBL1 TYROBP
